Organism: Homo sapiens
Source: Enrichr library LINCS L1000 Chem Pert
Set type: genes differentially expressed after treatment with a drug or compound
Resource: https://clue.io/

Up-regulated or higher (16):
- RPP38 (ribonuclease P/MRP subunit p38)
- STK10 (serine/threonine kinase 10)
- AAGAB (alpha and gamma adaptin binding protein)
- CTNNA1 (catenin alpha 1)
- FN1 (fibronectin 1)
- QTMAN (queuosine-tRNA mannosyltransferase)
- FAM184A (family with sequence similarity 184 member A)
- APOC4 (apolipoprotein C4)
- IVD (isovaleryl-CoA dehydrogenase)
- ASGR2 (asialoglycoprotein receptor 2)
- ERBB3 (erb-b2 receptor tyrosine kinase 3)
- CACTIN (cactin, spliceosome C complex subunit)
- C2orf72 (chromosome 2 open reading frame 72)
- DLK2 (delta like non-canonical Notch ligand 2)
- BIN1 (bridging integrator 1)
- GYS1 (glycogen synthase 1)

Down-regulated or lower (23):
NPHS1, ARHGAP19, INHBE, EPS15, HSPG2, CAPRIN1, GNS, ATXN10, COCH, KCNQ2, ELSPBP1, HAVCR1, PPFIBP2, LAMP2, ITGB4, PTPRO, BBIP1, ABCC6, DTNA, FASTKD5, CASP1, EPAS1, ABCC8

Gene set: CPC013 VCAP 6H-BRD-K06311439-10.0
